Organism: Homo sapiens
Source: Enrichr library LINCS L1000 Chem Pert
Set type: genes differentially expressed after treatment with a drug or compound
Resource: https://clue.io/

Up-regulated or higher (109):
ABCC2, ACP1, ACTN2, ADAM10, ADH5, AKAP8L, AKR1C2, AMT, ANXA2P2, APEH, ARHGAP33, ATP11B, ATP2C1, AURKA, BATF, BSPRY, C11ORF48, C1orf56, C5, C6orf62, CALM1, CALM3, CAT, CCDC144A, CCL25,
CD40, CDH4, CDHR1, CFAP410, CFHR4, CHST5, CIB2, CNTN1, COLGALT2, COQ8A, CRTAP, CRTC3, CRY2, CYP2J2, CZIB, DAG1, DEXI, DICER1, DNMT3L, DSG2, EDA, EFNB1, ENSA, EPN2, EPOR,
ERLIN1, EZH1, FAM168B, FGA, FN1, FNBP1, FRS3, FSCN1, GADD45A, GDI2, GID8, GOLGB1, GPR12, GSDME, HEPH, HSP90B1, HSPH1, IGHM, IGLV2-23, IL22RA1, KRT31, LMF2, LOXL1, MAPKAPK5-AS1, MELK,
MPC2, MVB12B, NAXD, NQO2, NREP, OSER1, PDLIM1, PKP3, PLS1, PLSCR2, PLXNA1, PODXL, POLR3F, PPIG, PRKAG2, PSMD10, PTK2B, RABL6, RADX, RFX1, RITA1, RPA2, RUVBL1, SIKE1, SLC22A1,
SLC25A13, SLC29A1, SLC38A7, SNX6, SOX11, SPACA9, SSBP2, STIMATE, ZNF586

Down-regulated or lower (44):
- ADAMTS7 (ADAM metallopeptidase with thrombospondin type 1 motif 7)
- ADRB3 (adrenoceptor beta 3)
- AGBL3 (AGBL carboxypeptidase 3)
- AOX1 (aldehyde oxidase 1)
- ARID5B (AT-rich interaction domain 5B)
- ARL6IP4 (ARF like GTPase 6 interacting protein 4)
- ATP2A3 (ATPase sarcoplasmic/endoplasmic reticulum Ca2+ transporting 3)
- BZW1 (basic leucine zipper and W2 domains 1)
- CACNA1A (calcium voltage-gated channel subunit alpha1 A)
- CALU (calumenin)
- CASP1 (caspase 1)
- CDC27 (cell division cycle 27)
- CERS4 (ceramide synthase 4)
- CFLAR (CASP8 and FADD like apoptosis regulator)
- CHRNG (cholinergic receptor nicotinic gamma subunit)
- CMPK1 (cytidine/uridine monophosphate kinase 1)
- CPNE3 (copine 3)
- CPOX (coproporphyrinogen oxidase)
- CXCR5 (C-X-C motif chemokine receptor 5)
- DDX47 (DEAD-box helicase 47)
- DPT (dermatopontin)
- EXT1 (exostosin glycosyltransferase 1)
- GABBR1 (gamma-aminobutyric acid type B receptor subunit 1)
- HFE (homeostatic iron regulator)
- IL27RA (interleukin 27 receptor subunit alpha)
- LDAH (lipid droplet associated hydrolase)
- LEPR (leptin receptor)
- LINC01565 (long independently transcribed non-coding RNA 1565)
- LIPA (lipase A, lysosomal acid type)
- LPGAT1 (lysophosphatidylglycerol acyltransferase 1)
- MFNG (MFNG O-fucosylpeptide 3-beta-N-acetylglucosaminyltransferase)
- MPZL1 (myelin protein zero like 1)
- MTCL1 (microtubule crosslinking factor 1)
- NR3C1 (nuclear receptor subfamily 3 group C member 1)
- NR3C2 (nuclear receptor subfamily 3 group C member 2)
- SLC19A4P (solute carrier family 19 member 4, pseudogene)
- SMNDC1 (survival motor neuron domain containing 1)
- TMCO1 (transmembrane and coiled-coil domains 1)
- TRIB3 (tribbles pseudokinase 3)
- YME1L1 (YME1 like 1 ATPase)
- ZNHIT6 (zinc finger HIT-type containing 6)
- ZNRF4 (zinc and ring finger 4)
- ZSCAN12 (zinc finger and SCAN domain containing 12)
- ZYX (zyxin)

Set: CPC018 MCF7 6H-geldanamycin-10.0
